MGS1212 Murine age8wk gastroc tenotomized d14 v contralateral control GSE25908
Mus musculus, Enrichr library SysMyo Muscle Gene Sets

Study: GSE25908
Set type: genes differentially expressed in disease samples or models against controls
Resource: http://sys-myo.rhcloud.com/

Down-regulated or lower (206):
Col3a1, Prmt2, Clec4a2, Tshz3, Klhl40, Scara3, Fam114a1, Cd53, Phldb1, Ptx4, Trip6, Rab34, Pcsk5, Sfrp4, Sln, Mfap4, Anxa5, Fgd2, Bicc1, Emp1, Shisa5, Wdr6, Mmp2, Pcolce, Plxnb2,
Cthrc1, Fap, Col11a1, Cdh11, Pdpn, Sulf2, Bgn, Lasp1, Arsa, Anpep, Loxl1, Mfap5, Wtip, Ssc5d, Fn1, Adcy7, Ndn, Cilp, Mertk, Tyrobp, Tent5a, Chrnb1, Ndrg4, Esyt1, Hvcn1,
Clk1, H2-Aa, Dsel, Rab40b, Tnfrsf19, Fyn, C1qtnf3, Pdgfrb, Kera, Plod1, Prpsap1, Antxr1, Fstl1, Aplnr, Thbs4, Atp6ap2, Dennd1c, Ppic, Diaph1, Col6a1, Fbln7, Cd74, Bmper, Anxa1, Hexb,
Scarf2, Lgmn, Eva1b, Clec10a, Pxdn, Wfdc17, Smtnl1, Anxa2, Islr, Gas1, Tmem119, Ppib, Gas2, Ampd2, Cks1b, Ablim1, Mpeg1, Nckap1l, Wsb1, App, Kctd12, C1qb, Fam43a, Pls3, Grn,
Apobec2, Kcnk6, Zfp185, Myog, Col6a3, Ap1s2, Cd44, Akr1a1, Frmd6, Oaf, Thbs3, Mgp, Ccndbp1, Coro1a, Basp1, Lamp2, Limd2, Neurl3, Dchs1, Cpxm1, Sec24d, Tram1, Cstb, Agpat4, Fndc1,
Tcirg1, Lrp1, Matn4, Prex1, Casp8, Ccdc80, Stab1, Olfml2b, Adamts2, Ctsk, Ly86, Sfrp2, Rin2, Cnn2, Anxa4, Lacc1, Mfap2, Rnf145, Mxra8, Lpar1, Ifi30, Egfr, Meox1, Clec4a3, Naglu,
Lix1l, Vat1, H2-Eb1, Rab13, Col14a1, Elovl1, Csf1r, Rgs10, Col4a2, Rbm43, Pkd2, Hmgn3, Tspo, Dpt, Ctsh, Col8a1, Ddah2, Fgf18, Tnmd, Smpx, Marcksl1, F2r, Sacs, Tppp3, Efhd2,
Dpysl3, Postn, Ugdh, Rbms3, Scpep1, Marcks, Atrnl1, Lum, Man1c1, Cyth4, Aspn, Cmtm3, Ahnak2, Morc4, Lyl1, Lima1, Fat1, Cercam, Mest, Loxl2, Pamr1, Hsd3b7, Col6a2, Sox4, Mmp23,
Snai2, Adgra2, Cnn3, Col16a1, Serpinh1, Col5a2
